Organism: Homo sapiens
Source: Enrichr library LINCS L1000 Chem Pert
Set type: genes differentially expressed after treatment with a drug or compound
Resource: https://clue.io/

Up-regulated or higher (89):
AASS, ABCA4, ADH5, ADRA1A, APC2, ARHGAP19, ARHGAP22, ASRGL1, ATP6V0E1, BABAM1, BIRC2, BTF3P11, C2CD5, CD40, CDH3, CEP76, CNOT3, CNOT8, COLGALT2, CPD, CRTC3, CRY2, DNMT1, DPF2, EHD2,
ERAL1, FLJ42627, FOXG1, FSCN1, GADD45B, GRN, GTF2H3, HUNK, ID4, IFI44L, IFT81, IL16, IL27RA, IMPG1, INVS, ITCH, KATNA1, KAZN, KCNA6, KCNQ2, KIF22, KIR2DS5, LMO4, MAPRE3, NKAPD1,
NPEPL1, NR4A3, NTRK2, PATJ, PHKA1, PLEKHH3, PPP1CA, PPP1R14B, PPP3R1, PRKX, PRPF18, PRX, PSG1, PTMA, RAB3GAP1, RBM15B, REEP4, RPA1, SEC63, SFRP1, SIGLEC8, SNCA, SPICE1, TCP11L1, TEX10,
TLCD3A, TRIM13, TRPM3, UBE2C, UCP3, VEGFA, WASHC3, XK, ZC3H7B, ZNF148, ZNF821, ZNF83, ZNF862, ZNRF4

Down-regulated or lower (41):
ADAP2, AMZ2, API5, ARMC9, ATG3, ATP5MJ, BABAM2, BEND5, BID, CACNB1, CAPNS1, CAPRIN1, CCNF, CD86, CDH4, CEBPB, CENPC, CXXC1, DAXX, DDX3X, DYNC2LI1, EGFR, EID1, EML3, GPATCH8,
GTF2E2, HCG4, HLA-DMA, HROB, IFNAR1, IGFBP1, IPO13, KCTD5, LINC01565, MAPKAPK2, MELK, NPC1, OPLAH, RECK, RPN1, TLR4

Gene list: CPC012 HA1E 6H-BRD-K08307026-10.0
